# BRD-K92301463_-666_SW620_6.0_h_10.0_um

Organism: Homo sapiens
Source: Harmonizome dataset LINCS L1000 CMAP Signatures of Differentially Expressed Genes for Small Molecules
Set type: small molecule perturbation
Association: gene-small molecule associations by differential expression of gene following small molecule perturbation
Measurement: gene expression by L1000 assay

Increased expression (60):
1060P11.3, ADM, ARG2, ASNS, ATF4, ATP6V1G1, BAG3, C6orf62, CD24, CD55, CDC50B, CEMIP, CHAC1, COL11A1, COMP, CTH, CYP1B1, DDIT3, DDIT4, DNAJB1, DSP, EFEMP1, EGR1, FCMR, FXR1,
GULP1, HMOX1, HSP90AB1, HSPA6, IGHM, ITGBL1, KRT14, KRT15, KRT6A, MME, MNAT1, NDRG1, NEAT1, NQO1, NT5E, PHLDA1, PHLDA2, POPDC3, QPCT, S100A9, S100P, SERPINB5, SERPINH1, SH3YL1, SHMT2,
SLC1A1, STC2, STEAP1, SULF1, TBX3, TPD52, TPD52L1, TXNRD1, UPP1, VEGFA

Decreased expression (21):
DAPK1, CD36, CCNA2, PDGFA, ALDH1A1, WFS1, SPARCL1, HOPX, CES1, MGP, GPM6A, C3, CXCL14, COPS7A, COG2, ARHGDIB, RGS5, TNFSF10, ACSL5, NCAM1, CCL5
